# Viomycin

Organism: Homo sapiens
Source: Enrichr library LINCS L1000 Chem Pert Consensus Sigs
Set type: genes differentially expressed after treatment with a drug or compound
Resource: https://maayanlab.cloud/sigcom-lincs/#/Download

Up-regulated or higher (242):
ACAD8 ACTR10 ADGRF5 ADGRG6 ADGRL2 AGPAT2 AGTPBP1 AKR1C2 APBB2 APPL2 ARG1 ARHGDIB ARMCX2 ASCL1 ASNS ASS1 ATP10D AURKB BAD BCAT1 BCAT2 BRINP1 CALML5 CAMK2N1 CANT1
CASP3 CCP110 CD69 CDC42 CDC7 CDK5R1 CDSN CGA CHAC1 CHEK2 CHI3L1 CIT CITED2 CLDN10 CLDN3 CLIC3 CNDP2 CNIH4 CRCT1 CST6 CTNNBIP1 CTSG CWH43 DCLK1 DDAH1
DEPTOR DFFA DICER1 DLC1 DNAJA3 DOCK9 DSC1 DUSP2 ECHDC3 EFR3A ELANE ELOVL4 EREG ESRP2 ETV1 EXPH5 F2RL1 FBXO21 FCN3 FLG FLNB FNBP1 FUBP1 G0S2 GAL
GDPD3 GHR GLO1 GLS GOLM1 GPM6B GPX7 GRK2 GUCY1A1 GULP1 HAL HOMER1 HOXB13 HOXD1 HPGD HSPA5 IDI1 IGSF3 IL1R1 IL36RN ILF2 IMPA2 INAVA IRX5 IVL
KAZN KDM6A KIF1A KLHDC2 KLK6 KRT23 KRT7 LAPTM4A LCE2B LGMN LIMCH1 LMNB1 LPCAT1 LRRC15 LY6E MALL MAP7 MB MCM6 MFAP3L MGLL MICU2 MMP2 MNDA MPO
MPZL2 MRPS2 MTERF3 MYBPC1 MYO6 NAV2 NAV3 NDNF NEFH NINJ2 NNMT NPY NR2C1 NSD2 NUP58 NVL NXN OXTR P3H2 PAEP PAFAH1B1 PAK1IP1 PARD3 PFN2 PLAAT3
PLAC8 PLLP PLS3 PLXNC1 PNMA2 POSTN PPL PPP1CB PPP2R5E PPP4R1 PRG2 PRPF4 PSAT1 PSIP1 PSMD13 PSRC1 PTGIS PTPN3 PTTG1IP PTX3 PUF60 PXDN RAD21 RAD23B RASGRP2
RBBP8 RBP1 REXO2 RFTN1 RGS3 RIC8A RPS4Y1 RRP12 RSU1 SC5D SCGB2A1 SCNN1A SCNN1B SCUBE2 SELENOP SEPHS1 SFTPA2 SFTPB SIRT3 SLIT2 SMAD1 SMC1A SNX7 SOSTDC1 SPIN1
SPINK5 SPINT2 SPON1 SPON2 SQLE SSBP2 SST SULF1 TACSTD2 TBC1D9 TFAP2C TFRC THEM6 TIMM9 TIMP2 TMEM165 TMPO TOR1A TRAPPC3 TRIO TSPYL5 TTC27 TTC39A TXNDC9 TYRP1
UBE3B UBR4 VAMP8 VCAM1 VPS28 VPS72 WASF1 WASHC4 WASHC5 YME1L1 ZBED5 ZDHHC13 ZFAND5 ZMYM2 ZNF43 ZNF83 ZSCAN18

Down-regulated or lower (246):
REG1A, ALDH1A2, CAV1, SLC2A1, MT1G, MT1H, GIMAP5, HLA-DQA1, GALNT12, TLN1, MMP12, GTPBP8, DEFA6, DSG3, PCSK5, SERPINA5, TSPAN8, SERPINA1, OAS2, SDC4, CST3, AKAP12, CYP1A1, NCAM1, MT1X,
AQP1, GIMAP6, ACE2, MX2, FSD1, POLR2I, GFPT2, RPS27L, APOD, SLCO3A1, IGFBP6, NTRK2, CCR5, VIL1, CES1, CD86, CNOT4, AKR1B1, KIAA0040, ALDH1A1, XAF1, PITX1, MYRF, ITK, GMDS,
ATP10B, ACTG2, SERPINF1, MICA, CCL2, LGALS4, GPR171, PHLDA1, TENT5A, DKK1, MAGEA6, NDUFA1, LILRB4, BRD2, RGS5, TCN1, SORD, DUOX2, LGALS1, MXI1, IL7R, KLRB1, ATP6V0E2, POLR2F, ELL2,
KDM5D, CASP10, NETO2, CRELD2, CAPNS1, PIP5K1B, RARRES1, KRT13, CDKN2C, HOXB2, OLFM4, CSTA, TMEM255A, STATH, GGH, ASXL2, HOXB6, S100A2, HOXB7, CXADR, PLEK2, RTP4, GATA6, TRIP6, CEMIP,
ACLY, ABL1, SORBS1, CSRP2, GPX2, REG3A, GREM1, NMB, SFRP4, ITPRID2, SAMHD1, LPAR6, LPXN, ENO2, TRIB2, RNF128, PRKAR2B, MXRA7, IGFBP5, ALDH3A1, MAGEA12, IFI27, ADM, TOMM34, KRT19,
SERPINA3, DIPK1A, DPEP1, LGALS3BP, LY75, MT1HL1, REG1B, UBR7, THBS1, PRKCQ, BTG2, CYTIP, ETS2, PMP22, COG5, CFD, SLPI, CCR2, TGFBR3, EIF1AY, ADH1B, ADD3, CDH2, GZMA, VSNL1,
DMBT1, LPL, GLUL, MAB21L2, MAOA, SH3BP4, PER2, GZMB, FCGR2A, PLOD3, PIK3IP1, SYT1, SLC16A1, PLA2G7, PRC1, IL15, FXYD5, KYNU, ADO, MAGEA1, PIP, FAXDC2, ZYX, SLIRP, ITGA6,
MUC4, FXYD3, ZKSCAN1, PTTG1, CCN2, IRS2, SLC6A8, SERPINI1, CXCL8, FCGBP, CAST, MT1E, NME4, RBM34, PLVAP, CD44, SLC39A14, ALDH1A3, UBL5, CST1, EPHB2, SERPINE2, SFRP1, EPB41L2, ADAM19,
EIF4B, GRB7, MAGEA3, CCL20, TFF3, CEACAM5, RPS6KA5, MCAM, PRDX2, TLK2, GCLC, C3, CXCL1, TUBB6, CFB, ID1, AIM2, ARHGEF3, IL1RN, COMMD4, KCNJ2, COQ8A, CD96, VWA8, SLC27A2,
CXCL3, TBXA2R, CREB3L2, LGR5, TNFRSF1B, QDPR, MRPL40, PRF1, TNFSF10, FCER1G, PLAUR, ATP5MF, EMP3, RNF43, MAGEA11, DEFA5, PDLIM4, SLC12A2, ADIRF, TGFBI, GZMK
